Organism: Homo sapiens
Source: Harmonizome dataset Carcinogenome Chemical Perturbation Carcinogenicity Signatures
Set type: small molecule perturbation
Association: gene-small molecule perturbation associations by differential expression of gene following small molecule perturbation
Measurement: gene expression by L1000 assay

Increased expression (25):
UBQLN2, TIAM1, NR1H2, GPER1, MLLT11, RPP38, STIMATE, MYLK, CHN1, HERC6, CBR3, STK10, INPP4B, ADRB2, LCN2, PPARG, LOC122526780, ABCC5, ADGRE5, ADO, ABHD6, MAP7, PRKCQ, NOSIP, CYCS

Decreased expression (21):
PUF60, OXA1L, CTSD, CCNB2, SNX11, C2CD5, LDHD, CASP7, UGDH, SLC35F2, IARS2, RFC2, PPP2R5E, HSPB1, TLR4, PEG10, FGFR4, RNF167, TLCD3A, PRPF4, PCK2

Gene set: CRCGN009_HEPG2_24H:L17
ethinyl estradiol 2.49 um perturbation at 24 h in HEPG2 (Carcinogenome)
